SA-1921867
Homo sapiens, Enrichr library LINCS L1000 Chem Pert Consensus Sigs

Set type: genes differentially expressed after treatment with a drug or compound
Resource: https://maayanlab.cloud/sigcom-lincs/#/Download

Up-regulated or higher (246):
RMND5A ATP5MC2 PPL JARID2 IGFBP2 NOTCH2NLA CTBP2 NME3 PLCB1 OBSL1 MAFB TACC2 SPRR3 MAGEA6 SPON2 COLEC12 DUSP4 LYN SYT17 MAOA DIPK1A IGSF1 JAK1 ADCY1 NRIP1
BCAS3 MAGEA4 TLR4 CD40 MMP11 CST6 SYNM WDR26 EXT1 AFF1 SERPINB9 WNT5A SCYL3 SFXN3 SHTN1 USP9X KDM3A PCMTD2 ISG15 ADAM10 IRAK3 PRAME FCER1A RNF130 CTSA
SLC6A8 HLA-DQA1 ENTPD1 CRYM IPO13 GBP2 KRT19 ABAT ARHGEF3 OSR2 BAG3 BEX3 SPRY4 KRT13 MYBPC1 NPAS2 BAG6 PIP4K2B ATP6V0E2 DGKZ MYLIP CD302 UBE2I CLGN SUSD4
PCGF2 CST3 PROM1 RFX5 ARG2 CXCL12 SLC7A7 TSNAX TFPI MBOAT7 F13A1 S100A9 NRGN NAMPT SLIT1 RUNX1T1 PLAC8 SHROOM2 DMXL2 CSDE1 KCNS3 GFOD1 INPP5F PFKM PDE8B
EDEM1 SPINT2 SCPEP1 PGAP3 RAB29 BEX4 FXYD3 SLPI FAM174B GTF3C1 ATP1A1 FGB NT5E DDIT4 SULT1A1 SH3YL1 CTSK NUCKS1 PRDX2 NPDC1 FGFR2 CIAO3 KYNU CBX6 ATP2B4
KMO KLF4 RAB25 MAGEA12 LMO2 VAMP8 TRIM8 CREB1 HNMT BEX1 ANXA10 FABP6 PRSS8 COG2 BID TBC1D8 CCDC92 CHMP6 DUOX2 CTSH MYH10 CHST2 SEMA4C NBEA MX2
CSTA SERPINA3 SLC1A1 VEGFA ERBB3 OPN3 ANK3 VAT1 PRKAR2B PBX1 SMC1A TRIB3 IKBKE EFNB3 ORAI3 EEF1A2 SLC6A14 GPATCH8 NDN TSPYL5 MAGEA3 KRT15 SASH1 TRIM2 VGF
AGL CTNND1 GSDMB MYO6 CDCP1 PSCA RAB13 COQ8A TBC1D30 MGP NPTX2 SLC38A2 USP7 PAPSS2 TRIOBP TARBP1 TFAP2C DIO1 ATXN1 MYH2 CLCA2 MX1 TNNI2 GABRP TXNIP
S100A7 PIK3C2B RTN1 VTCN1 SPOCK1 NBR1 ARNT2 APOD RGS10 MTMR11 PTK7 SPINT1 TST FMO5 MAT2A HLA-B CYP1B1 AKR1B10 COX7A1 DIAPH2 FGG STC2 SPINK1 CHRDL1 ITM2C
TTN TRPS1 SFRP1 ARHGEF4 LIMCH1 CEMIP SCAND1 CA2 TOP1 HIPK1 ARMCX2 CD55 DDX3X RNF187 PDGFRA PTPRM PPM1A F12 S100A8 USP18 LAPTM4B

Down-regulated or lower (247):
ABCB1, ACAT2, ACOT9, ADAMTS5, ADRB2, AGR2, AOC1, APOBEC3G, APOE, ARAP2, ATF3, AUTS2, BAG2, BAG4, BCL3, BDNF, BHLHE41, BMP2, BTK, C1QA, CALCA, CANT1, CAPN1, CASP2, CBLL1,
CCN1, CCN2, CCND2, CD320, CD53, CD69, CD84, CDH17, CDH2, CDKN2A, CEACAM1, CHEK1, CHI3L1, CHIT1, CHL1, CHORDC1, CLU, CMC2, CNN2, COL14A1, COL5A2, COL6A2, COL6A3, COMP, CPB1,
CRYAB, CSRP2, CST7, CTSW, CXCL10, CXCL3, CYTIP, CYTL1, DBF4, DDHD2, DDX3Y, DIXDC1, DKK3, DMD, DMTF1, DONSON, EDF1, EDN1, EEF1D, EFNB2, EIF1AY, EIF2S3, EIF4E, EIF5A, ELK3,
ELOVL4, EPHA3, EPHB2, ERAP2, EREG, F3, FAR2, FAS, FBXO11, FGFBP1, FGFR3, FKBP14, FLG, FLRT3, FMO2, FOLR1, FRMD4B, GBP1, GGH, GINS2, GJA1, GLS, GOLT1B, GPM6A, GPR171,
GZMK, HAS2, HIP1, HMGCS1, HOPX, HOXB2, HOXB6, HOXB7, HSPB8, ID4, IGFBP3, IL18, IRF1, ITGA6, ITGB1BP1, JMJD6, JUN, KDM5D, KLF6, KLHL21, KLHL7, KLK10, KLK11, KLK6, KRT14,
KRT17, KRT20, KRT8, LAMP5, LCN2, LGALS1, LGR5, LIF, LPAR1, LRRN3, MAP7, MATN2, MED21, MFHAS1, MME, MMP12, MMP3, MMP9, MRPL13, MRPS16, MSMO1, MT1M, MYLK, NEBL, NECTIN3,
NEFH, NIP7, NOTCH1, NR2F1, NRIP3, NRN1, P2RX5, PAEP, PCK1, PCNA, PCP4, PDLIM1, PDZK1, PGGHG, PKP2, PLA2G2A, PLBD1, PNO1, POGLUT2, POMZP3, PPP1R15A, PRF1, PRR5L, PSMD5, PTGDS,
PTHLH, PTN, QKI, RAB11FIP1, RARRES1, RBM48, RBP1, RCAN1, RCBTB2, REG1A, REG3A, RELB, RELN, RFK, RHOB, RHOH, RPS4Y1, RRS1, S100A2, S100A6, SC5D, SCGB1D2, SCNN1A, SERPINE1, SGCB,
SIRT3, SLC1A3, SLC1A4, SLC26A3, SLC39A8, SMAD5, SMAD7, SMS, SMTN, SNAI2, SNAP25, SNRPB, SPARC, SPARCL1, SPP1, SPRY2, SSR3, SST, SUV39H1, TAGLN, TCP11L1, TES, TEX30, TFF3, TFPI2,
TIGAR, TIPIN, TMEM267, TMEM47, TPSB2, TRAT1, TRH, TRIM29, TSPAN8, TTC39A, TUBB2B, TXN, WT1, YEATS4, YIPF5, ZBED2, ZBTB10, ZDHHC6, ZNF329, ZNF551, ZNF586, ZW10
